Organism: Homo sapiens
Source: Enrichr library LINCS L1000 Chem Pert
Set type: genes differentially expressed after treatment with a drug or compound
Resource: https://clue.io/

Up-regulated or higher (83):
ERLIN1 CDHR1 PPID PHGDH NPRL3 SLC66A2 MELK SIGLEC8 HMOX1 AKAP13 BNC2 WASHC3 PXDC1 CENPN PPAN MARS1 XK SLC19A4P TMEM258 NUDT7 MPP3 TAFAZZIN DMAC2 BRD3OS EP300
ITGB5 GAPDH PKP3 KNG1 ERBIN AMZ2 CRELD2 CCDC25 ATG4B ADGRB2 DBI MCTP1 UBR7 RITA1 HHLA1 RGS2 NTRK2 GYG2 ZWINT ERGIC3 NAV2 CEP97 IGHM NPY CENPC
DICER1 HSPH1 TLR5 AURKA ALDOB DVL1 HAX1 SPICE1 AAK1 CTRB2 ACO2 ANKRD12 DENND2D DYNC1LI1 MPC2 CLOCK CDH3 DTNA BSPRY ANK1 PTPRF KRT4 LOXL1 ZNF586 PTK2B
HBB HSP90B1 HDGFL3 SYNGR3 HAVCR1 NREP C11ORF48 PTMA

Down-regulated or lower (64):
- ZMIZ1 (zinc finger MIZ-type containing 1)
- CLDN15 (claudin 15)
- LINC01565 (long independently transcribed non-coding RNA 1565)
- RAD9A (RAD9 checkpoint clamp component A)
- LHCGR (luteinizing hormone/choriogonadotropin receptor)
- DNAH3 (dynein axonemal heavy chain 3)
- ARMCX6 (armadillo repeat containing X-linked 6)
- CTBP2 (C-terminal binding protein 2)
- ZSCAN16 (zinc finger and SCAN domain containing 16)
- PPP2R5D (protein phosphatase 2 regulatory subunit B'delta)
- CACNA1I (calcium voltage-gated channel subunit alpha1 I)
- CUL4B (cullin 4B)
- KDSR (3-ketodihydrosphingosine reductase)
- NIBAN1 (niban apoptosis regulator 1)
- TACC2 (transforming acidic coiled-coil containing protein 2)
- ABHD5 (abhydrolase domain containing 5, lysophosphatidic acid acyltransferase)
- NCK2 (NCK adaptor protein 2)
- ATP2B2 (ATPase plasma membrane Ca2+ transporting 2)
- BCKDK (branched chain keto acid dehydrogenase kinase)
- EGFR (epidermal growth factor receptor)
- ZRSR2 (zinc finger CCCH-type, RNA binding motif and serine/arginine rich 2)
- CHRNG (cholinergic receptor nicotinic gamma subunit)
- ZNF93 (zinc finger protein 93)
- ZNRF4 (zinc and ring finger 4)
- NT5DC2 (5'-nucleotidase domain containing 2)
- DBR1 (debranching RNA lariats 1)
- BMP10 (bone morphogenetic protein 10)
- GNAI3 (G protein subunit alpha i3)
- CTAG2 (cancer/testis antigen 2)
- ALG12 (ALG12 alpha-1,6-mannosyltransferase)
- CPN2 (carboxypeptidase N subunit 2)
- DNAJC9 (DnaJ heat shock protein family (Hsp40) member C9)
- CERS4 (ceramide synthase 4)
- XPO7 (exportin 7)
- EFNA4 (ephrin A4)
- ATP2B1 (ATPase plasma membrane Ca2+ transporting 1)
- PTPN21 (protein tyrosine phosphatase non-receptor type 21)
- PCM1 (pericentriolar material 1)
- ZNHIT1 (zinc finger HIT-type containing 1)
- ZPBP (zona pellucida binding protein)
- GPR31 (G protein-coupled receptor 31)
- RAD50 (RAD50 double strand break repair protein)
- ZP2 (zona pellucida glycoprotein 2)
- ZSCAN12 (zinc finger and SCAN domain containing 12)
- GZMK (granzyme K)
- MTERF3 (mitochondrial transcription termination factor 3)
- CTNNA1 (catenin alpha 1)
- APBA1 (amyloid beta precursor protein binding family A member 1)
- MYDGF (myeloid derived growth factor)
- PPIL2 (peptidylprolyl isomerase like 2)
- SESN1 (sestrin 1)
- ZNF84 (zinc finger protein 84)
- GNAS (GNAS complex locus)
- ZZEF1 (zinc finger ZZ-type and EF-hand domain containing 1)
- CRTAP (cartilage associated protein)
- C1orf35 (chromosome 1 open reading frame 35)
- CDC40 (cell division cycle 40)
- C2 (complement C2)
- POLR1HASP (POLR1H antisense, pseudogene)
- HLA-DMA (major histocompatibility complex, class II, DM alpha)
- ZNF839 (zinc finger protein 839)
- TNFRSF25 (TNF receptor superfamily member 25)
- PSMG1 (proteasome assembly chaperone 1)
- HLA-DRA (major histocompatibility complex, class II, DR alpha)

Gene set: CPC006 H1299 6H-15-deoxy-?12,14-prostaglandin j2-10.0
